LIMD2
Homo sapiens, Harmonizome dataset CM4AI KOLF21J CRISPRi Gene Perturbation Atlas

LIM domain containing 2.  (NCBI Entrez Gene Database, 80774)

Set type: gene perturbation
Association: gene-gene perturbation associations by differential expression of gene A following perturbation of gene B
Measurement: gene expression by RNA-seq

Increased expression (207):
PSG3, WDR20, STARD6, ELOVL3, OR14A2, TNMD, SYNE3, TBC1D26, FAM81B, ARMCX5-GPRASP2, CRYBB2, MAGIX, OR7D2, ACE2, CCDC27, CD5, TUBA3E, CFAP53, TUBA8, SLC22A10, RNASE6, LIX1, GRIA2, CFAP206, NSMCE2,
ADAT2, RPL18, MYO7B, TCAF2, DNAJC5B, TBX20, PDILT, PLVAP, SCN2B, SDR9C7, COX4I2, SERPINA12, TMEM71, GMFG, FSCN2, ARSF, GYPB, S100A7, SH2D6, SCNN1G, RSPO1, SIGLEC7, OLIG3, PAX7, PAX3,
CD160, MAGEA2, NANOS2, OC90, C4orf17, DDC, C3AR1, MCHR2, ROPN1L, GPR35, SIM1, SPATA31C1, TRIM31, FYB1, HTD2, LOC124903233, H3C14, EZHIP, ARMH2, MEIOSIN, TEX13C, SPDYE9, SPATA46, ASB5, GC,
NHLRC1, ULBP2, PTP4A1, CBLN2, ANXA13, FCGR2B, ZSWIM3, OR6C2, RNF113B, SPDYC, TSPAN1, IMPG2, SMTNL1, ARL14EPL, GDF9, TAS1R2, C7orf57, PLB1, CATSPERH, CRYGA, TDRD10, PRR23A, NIM1K, CCL27, MAGEA2B,
ITGBL1, TIGIT, C10orf120, CHI3L1, KCNA6, CIDEC, RGCC, NACA2, EPGN, FAM53C, RGS11, EVPLL, SLC6A12, SLC6A13, C2orf66, LCN8, TTC9B, DRD2, PCDHGA4, SERPINB12, PCDHGA3, POF1B, CSTA, GP2, EDN3,
EDN2, CCDC28A, CHRNA6, KCNU1, NLRP9, IRX4, NT5DC4, ZNF831, TPRX1, TMPPE, CFB, TYR, CRYAA, CSNK1A1L, LMX1A, GOLGA8Q, BMP5, OR5A1, CYP2C19, SLC34A1, ZC3H11D, TMEM86A, CCDC166, LRRC74B, PTHLH,
TGM3, JUN, INCA1, FGF23, NBPF20, BAG3, ANP32E, HAS1, DOK7, ADPRS, FETUB, MAP7D1, PPP1R16A, NRROS, COX6C, SLC39A5, ZNF436, CHRNB1, PDGFRB, PMP2, CA12, EMC7, ZNF354C, FBXW2, GGA2,
OR52A5, SALL2, C4orf51, PDE1A, ATP2B1, CCPG1, SLC2A12, ARL1, LENG9, FAR2, FSIP2, RIC1, SMS, MKRN2OS, LOC124904542, AGPAT5, RAPGEF6, TSNAX, PPIC, PPOX, MRPL35, PRPF18, SLC37A3, TBCK, GPR139,
RBBP5, PMVK, SYN2, DMTF1, FBXO17, SNAPC5, FBLN5

Decreased expression (102):
- RASAL1 (RAS protein activator like 1)
- MARCHF10 (membrane associated ring-CH-type finger 10)
- TTYH2 (tweety family member 2)
- WAS (WASP actin nucleation promoting factor)
- PHC1 (polyhomeotic homolog 1)
- PGAM2 (phosphoglycerate mutase 2)
- CELA2B (chymotrypsin like elastase 2B)
- XKR9 (XK related 9)
- RASSF6 (Ras association domain family member 6)
- NWD1 (NACHT and WD repeat domain containing 1)
- RNASEL (ribonuclease L)
- HSF5 (heat shock transcription factor 5)
- USP18 (ubiquitin specific peptidase 18)
- PLPPR3 (phospholipid phosphatase related 3)
- LIAS (lipoic acid synthetase)
- CHIC2 (cysteine rich hydrophobic domain 2)
- PLEKHA6 (pleckstrin homology domain containing A6)
- MFSD1 (major facilitator superfamily domain containing 1)
- VSIG10 (V-set and immunoglobulin domain containing 10)
- ZNF17 (zinc finger protein 17)
- PPP2CA (protein phosphatase 2 catalytic subunit alpha)
- SEMA6C (semaphorin 6C)
- PTX3 (pentraxin 3)
- OR52P1 (olfactory receptor family 52 subfamily P member 1 (gene/pseudogene))
- CNTFR (ciliary neurotrophic factor receptor)
- CARS1 (cysteinyl-tRNA synthetase 1)
- ATOH7 (atonal bHLH transcription factor 7)
- B3GNT8 (UDP-GlcNAc:betaGal beta-1,3-N-acetylglucosaminyltransferase 8)
- TMEM217 (transmembrane protein 217)
- ADAMTSL4-AS2 (ADAMTSL4 antisense RNA 2)
- MYOM2 (myomesin 2)
- KLB (klotho beta)
- OVOL3 (ovo like zinc finger 3)
- PNPLA1 (patatin like domain 1, omega-hydroxyceramide transacylase)
- TAS1R1 (taste 1 receptor member 1)
- CD300A (CD300a molecule)
- ST8SIA4 (ST8 alpha-N-acetyl-neuraminide alpha-2,8-sialyltransferase 4)
- PLGLB1 (plasminogen like B1)
- KCNN4 (potassium calcium-activated channel subfamily N member 4)
- GABRD (gamma-aminobutyric acid type A receptor subunit delta)
- EXTL1 (exostosin like glycosyltransferase 1)
- BCAS1 (brain enriched myelin associated protein 1)
- PLA2G2C (phospholipase A2 group IIC)
- TF (transferrin)
- OR51I2 (olfactory receptor family 51 subfamily I member 2)
- PLCD4 (phospholipase C delta 4)
- CCDC184 (coiled-coil domain containing 184)
- CA7 (carbonic anhydrase 7)
- ZNF469 (zinc finger protein 469)
- CCDC170 (coiled-coil domain containing 170)
- KIN (Kin17 DNA and RNA binding protein)
- GFY (golgi associated olfactory signaling regulator)
- BEST2 (bestrophin 2)
- ADGRL2 (adhesion G protein-coupled receptor L2)
- OSTC (oligosaccharyltransferase complex non-catalytic subunit)
- TTC33 (tetratricopeptide repeat domain 33)
- HEXD (hexosaminidase D)
- TGOLN2 (trans-golgi network protein 2)
- THUMPD2 (THUMP domain 2 tRNA and snRNA guanosine methyltransferase)
- DNAH10 (dynein axonemal heavy chain 10)
- LYNX1 (Ly6/neurotoxin 1)
- SHISAL2A (shisa like 2A)
- CLCN3 (Cl-/H+ antiporter 3)
- CTSH (cathepsin H)
- CEP164 (centrosomal protein 164)
- PRICKLE2 (prickle planar cell polarity protein 2)
- AOX1 (aldehyde oxidase 1)
- MCPH1 (microcephalin 1)
- TSSK6 (testis specific serine kinase 6)
- SAMD12 (sterile alpha motif domain containing 12)
- HNRNPA2B1 (heterogeneous nuclear ribonucleoprotein A2/B1)
- ZNF513 (zinc finger protein 513)
- RBM12B (RNA binding motif protein 12B)
- SCAMP4 (secretory carrier membrane protein 4)
- NAPG (NSF attachment protein gamma)
- BMPR1B (bone morphogenetic protein receptor type 1B)
- CEP19 (centrosomal protein 19)
- BRIP1 (BRCA1 interacting DNA helicase 1)
- SENP3 (SUMO specific peptidase 3)
- KLHL24 (kelch like family member 24)
- NMB (neuromedin B)
- ADGRE5 (adhesion G protein-coupled receptor E5)
- RHOG (ras homolog family member G)
- OTOA (otoancorin)
- MFNG (MFNG O-fucosylpeptide 3-beta-N-acetylglucosaminyltransferase)
- NWD2 (NACHT and WD repeat domain containing 2)
- MBD5 (methyl-CpG binding domain protein 5)
- CITED1 (Cbp/p300 interacting transactivator with ED-rich tail 1)
- EOLA1 (endothelium and lymphocyte associated ASCH domain 1)
- FKBP4 (FKBP prolyl isomerase 4)
- ZNF853 (zinc finger protein 853)
- MOB4 (MOB family member 4, phocein)
- ENTPD2 (ectonucleoside triphosphate diphosphohydrolase 2)
- IQCE (IQ motif containing E)
- PIAS1 (protein inhibitor of activated STAT 1)
- ATRN (attractin)
- SULT1A2 (sulfotransferase family 1A member 2)
- NCCRP1 (NCCRP1, F-box associated domain containing)
- VRK3 (VRK serine/threonine kinase 3)
- SUN1 (Sad1 and UNC84 domain containing 1)
- MOB2 (MOB kinase activator 2)
- CMC2 (C-X9-C motif containing 2)
